Organism: Rattus norvegicus
Source: Enrichr library DrugMatrix
Set type: genes differentially expressed in rat or human cells and tissues after a compound
Resource: https://ntp.niehs.nih.gov/drugmatrix/

Up-regulated or higher (304):
Sub1, Acaa1b, Otc, Fbp1, Rps8, Tram1, Nudt7, Klf9, Pbld1, Fabp7, Retreg1, Tmem256, Napa, Apcs, Cyp2a2, LOC679725, Acsl1, Aadat, Depp1, Fabp1, Rbp1, Hmgcr, Nlgn2, Cyp2j3, Chst10,
Timm10b, Ndufb8, Hp, Apoa5, Nupr1, Ece1, Cd302, Calm2, Tm9sf2, Selenow, Bach1, Pgrmc2, Fmo3, Mfsd2a, Ube2b, Uqcrh, Psma5, Timm8a1, Acox1, Ephx1, Cyb5a, Mgst1, Ythdf3, Babam2, Os9,
Polg2, Rbbp7, Azgp1, Hsbp1, Dusp11, Pon1, Cisd1, Pdcd6ip, Slc38a4, Gpbp1, Ifrd1, Eef1b2, Ndufb5, Adh4, Maob, Cox7b, Ndfip1, Zfyve21, Nsa2, Rpl35a, Ppcs, C5h1orf50, Eif3h, Rps15, Trak2,
C9, Reep6, Ptcd3, Clybl, Cyp2e1, Hrg, Cdo1, Vmp1, Hacl1, Slco2b1, Gck, Ostf1, Rps17, Hadhb, Cd14, Pigr, Nme1, Nop53, Slc22a18, SULT1C1, Plpbp, Lrpprc, Kmt2b, RGD1564906, Timm10,
Tmem150a, Akr1d1, Rnls, Dpyd, Apoa1, Spag9, Acaa2, Nifk, Selenop, Gpat4, Atp5po, UGT1A6, RGD1561181, Cdv3l1, Fth1, Vdac3, Serpina7, Hnrnpk, Bckdhb, Rbis, Brk1, Jtb, Rida, Lurap1l, Fam120a,
Herpud1, Sert1, Nqo1, Atp5f1a, Cfap20, Glod5, Zfp189, Hibadh, Ang, Cp, Pkdcc, Lyve1, Il1rap, Npm1, Tm4sf4, Dhtkd1, Pawr, Gstt3, Pold4, Ybx1, Ivns1abp, Bcap31, Commd6, Gckr, Rpl10a,
Tat, Rps5, Cfi, Avpr1a, Ugp2, Slc38a2, Nudt4, Litaf, Cpped1, Abca8a, Popdc2, Npc2, Araf, Aadac, Smad5, Ppfibp1, Rps20, Tsc22d3, Chpt1, Atp5pb, Cyp3a23-3a1, Cpt1a, Rcl1, Rack1, Atp6ap2,
Enc1, Ndufb11, Actr10, Hspe1, Upb1, Hhex, Cpb2, As3mt, Sephs2, Ibsp, Adtrp, Cyp7a1, Osbpl9, Atp5mc2, Zfp354a, Vrk3, Ube2l6, Akr1c14, Ilk, Cyp3a18, Ftcd, Pttg1ip, Hprt1, Txn1, Tsku,
Rnf139, Rheb, Hsd17b12, Apoe, Net1, Pah, Cox5a, Ugt2b15, Baat, Pck1, Atp5mc3, Eif2s2, Cldn3, Nnt, Cyp51, Pcca, Atp5mf, Hadh, C4bpa, Cmbl, Psme1, Slco1a1, Psma6, Inmt, Cept1,
Cnn3, Slc10a1, Ephx2, Stradb, C5l1, Slc27a2, Tmem14c, Atp1b1, Rpl12, Rps19, Pnpla2, Nrbp2, Ctsl, Bri3, Selenoi, Zc3h15-ps3, Fmc1, Oas1k, Rnf130, Gtf2h5, Rps3a, Tmt1a, Acta2, Ap1ar, Selenoh,
Sds, Gc, Sdhd, Prdx1, Pgcka1, Nme2, Serping1, RGD1565889, Akr7a3, Kti12, Fmo5, Wbp1l, Myh9, Echs1, Itpa, Ltap1, Acox2, Dstn, Nop9, Hmgb1, Gdf15, Rbm8a, Gstp1, F5, Acadm,
Rps10, Snx5, Orm1, Il6r, Ldha, Chka, Pabir1, Gnpnat1, CES5, Pon2, Emc3, Rab17, Irf2bpl, Rpl10, Rnase4, Eci3, C2, Dhrs1, Clpx, Rps6, Rpl32, Enpp2, Gstm1, Lmbrd1, Ndufa3,
Pgrmc1, Tacr1, Sypl1, Atraid

Down-regulated or lower (296):
C18h18orf32, Lage3, Cope, Tprg1l, Alas2, Rnf10, Gsta2, Prr14, Itih4, Psmc2, Hsd17b2, Tubb4b, Osgin1, Ccdc47, Tmem176a, Sars1, Stbd1, Zfp36l1, Ttc1, Spp2, Slc34a2, Trnt1, C13h1orf115, Snw1, Aldh3a2,
Sgta, Stap2, Pxmp2, Cisd3, Lsm14a, Idi1, Sigmar1, Ddc, Vegfa, Dmgdh, Scoc, Spon2, Ncln, Abcc6, RGD1309362, Mbl1, Vps51, Ppp1r3c, Mtarc1, Kynu, Hsd17b6, Serp1, Sparc, Haao, RGD1565157,
Hao2, Wfdc2, Ca3, Nfe2l2, Sdf2l1, Khk, Acadvl, Nsdhl, Ei24, Bsg, Plbd2, Pkig, Erp29, Tspan31, Mrps11, Cd74, Ssr2, Dusp2, Pmvk, Mrps12, Vkorc1, Asic3, Mxd4, Fasn, Anpep,
Adra2b, Arf4, S100a16, Jade1, Gchfr, Cyp2c22, Ctsf, Ldhal1, Mrpl16, Ddx1, Gsta3, Plg, Mpc1, Mgat1, Rnasek, Nap1l4, Tmem97, Ttc13, Pdia4, Mrps9, Gnb1, Hspa8, Nrep, Creld2, Ces1c,
Gys2, Eif5, Trappc5, Akap4, Nr1h4, Psma4, Tsc22d1, Msmo1, Prelid1, Tst, Grhpr, Cavin3, Ethe1, Gbe1, Psmd6, Sccpdh, RT1-Da, Bkgd, Dpys, Adh1c, Pemt, Slc39a4, Psmd4, Nipsnap3a, Sult1e1,
Lias, Ctsh, Mgmt, Fkbp11, Yipf5, Stac3, Srd5a1, Dnpep, Sqor, F10, Gnmt, Slc6a13, Stard10, Apoc1, Hikeshi, Esd, Tmem53, Pfkfb1, Fads1, Rpl23, G6pc1, Manf, Csrp1, Gadd45gip1, Mrps7,
Fetub, Comt, Fads2, Serbp1, Samm50, Mvd, Atp5f1c, Urah, Thap3, Mvk, Rps11, Gars1, Ndufs7, Rarres2, Uqcc2, Gamt, Taldo1, Mpst, Rnf114, Arhgef19, Cbs, Rdh11, Rnf19a, Timm13, Pklr,
Slc22a1, Tbca, Fos, Igfbp3, Sdhb, Cyp2c6, Hmgn1, Tmem205, P4hb, Prdx4, Kcna2, Mif, Copb2, Prph, Serpind1, Tagln2, Cideb, Ubqln1, Lhpp, HSD3B, Mrps35, Banf1, Acadl, Grpel1, Gda,
Gspt1, Oaf, Itih3, Immt, Mpnd, Katnbl1, Mrpl10, Plk2, Cert1, Rpl39, Dohh, Adipor2, Prodh2, Pts, Lrp1, Prkd3, Ttn, Ssna1, Luc7l2, Mrps25, Shmt2, Isca2, G0s2, Ndufa5, S100b,
Vtn, Psma1, Cdc50a, Canx, Rpl6, Psmb7, Sptlc1, Tarbp2, Nr1h3, Swi5, Flna, Cyp1a2, Bzw1, Akr1a1, Clu, Acly, Arf5, Map2k5, Rai14, Shfl, Adi1, Pdia3, Cxcl12, Mrps33, Ppp4r3a,
Serpina3c, Isyna1, C3, Proc, Serpina3m, Ccl6, Inpp5b, Psmb4, Creg1, Serpina3n, Psmd3, Sod1, Phb2, Hspa5, Baz1b, Rcbtb2, Pgk1, Stat2, Sult2a1, Tardbp, Gdi2, Trir, Atp5f1d, Mrps5, Tpt1,
Cox7a2l, Pgap6, Dgat2, Csad, Psmd13, Tmcc2, Lman1, Nipsnap1, Cyp4f6, Cpn1, Alb, Prpsap2, Rrp7a, Dynlt3, Ssr3, Fmo1, Trappc1, Hal, Wbp2, Puf60, Dcxr

Gene set: Pyrogallol-1000 mg/kg in Water-Rat-Liver-5d
